Organism: Homo sapiens
Source: Harmonizome dataset LINCS L1000 CMAP CRISPR Knockout Consensus Signatures
Set type: gene perturbation
Association: gene-gene associations by differential expression of gene A following perturbation of gene B
Measurement: gene expression by L1000 assay

Increased expression (249):
COG7, STXBP2, AKAP8, SPRR3, CLTB, MAGEA3, EDN3, DKK1, S100A7, HS2ST1, HSPB1, SPRR1A, MT2A, KRT14, SLPI, RAB11FIP1, RHCG, SPRR1B, TPM4, CST1, PRSS21, MT1X, SPRR2B, MT1HL1, MT1H,
TFF1, TNIP1, ALDOA, CA2, KRT17, CNOT4, MVP, ID3, PROM1, KRT16, KRT7, MAGEA12, RSL1D1, EIF2S3, ZYX, POLR2I, SERPINB5, KRT18, OXTR, PI3, ZNF185, CHGB, ZMAT3, PRAME, PLIN3,
MT1G, GMDS, STATH, TNNC1, GSTP1, MSX1, CRYAB, QPRT, GNAS, KRT8, SLC6A14, LMO2, FABP7, POLDIP2, EGR1, GPI, DMD, TENT5A, CLIC3, TMED3, RBM34, ODAM, KLF6, TARBP1, ACTA2,
CDR2, CEACAM5, S100A8, KRT5, ERAP2, NPM1, KYNU, PIGP, AKR1B10, HEY1, MAGEA1, SERPINB1, FOSL1, SLC67A1, SH3GLB1, SPINK5, ABLIM1, NCALD, AQP3, ABHD4, IER2, LRP4, MED6, TRIM16, BCL3,
KCNJ15, PSMB8, ASS1, HSPB8, TUFT1, CTTN, MUC5AC, CDKN1A, NRCAM, EIF4EBP1, RGS13, WWC1, SEZ6L2, S100A11, KLF5, GSTK1, CRABP1, CAMK2N1, NEBL, COX5A, UQCRC2, PRR4, LGALSL, HSPD1, SLC12A2,
WIF1, MPO, DHRS2, LGALS3BP, FBXO11, HMOX1, ETFB, PITX1, SULT1A1, MEN1, CRCT1, KLF7, KRT23, HOXB7, TRAF3IP2, PIP4K2C, ISG20, LYPD3, MYBL2, IL32, BAMBI, MT1F, ADGRE1, PKD1P1, PEBP1,
NEDD9, AIM2, SFN, L1CAM, EIF5, MBD2, TESC, CRIP1, ETHE1, ECM1, TRIM29, ANXA1, U2AF1, MUC5B, UBFD1, KRT6A, RNF114, KRT13, SMAD3, MKNK2, TNNT1, SYT17, CEACAM1, COX6B1, KPNA4,
HACD2, SRSF5, DNAJA3, TP53I3, NPIPB3, ELANE, LPO, PPA1, HSP90AA1, AATF, S100A9, MAL, RFC2, PODXL, ZDHHC24, PRB1, AMDHD2, CRK, DNAJB2, TOX, TRMT2B, WDR1, AFTPH, SLC2A5, SNAPC1,
LAMC2, CHMP1B, SET, VDAC2, FLNA, PSMA7, ANXA2P2, ATP6V1D, PSMD9, GUCY2C, S100A10, CARHSP1, CXADR, ACTMAP, LY6D, PRTN3, SORBS3, PRB4, HOXA1, PARN, BEX1, ADGRE5, KCNN4, CNN2, KCMF1,
IFI27, TWF2, HACD1, CSK, CDA, LARP1, DSG3, GALNT6, DIO2, OXA1L, LGALS13, CEACAM6, PPID, MALT1, SRPRB, TNFRSF12A, OASL, IL2RG, HSP90AB1, TAGLN2, ATP6AP1, FSTL3, MARF1, BEX3

Decreased expression (248):
FIS1 RRAGA RNASE1 CYP1B1 SERPINF1 SFRP4 HLA-DQA1 ZBTB18 ELOVL5 CHI3L1 SPON2 RTN1 G0S2 ALOX5 SPON1 LPAR1 STEAP1 DEGS1 DCN TPSAB1 RAMP1 C1R CD9 SSBP2 NBL1
GNG11 TBC1D9 FBLN1 ASPN ALDH2 ZSCAN18 COL6A2 NID2 JCHAIN PRKAR2B LGR5 CILP GUCY1A1 PDGFRA PDZRN3 HMGB3 RIN2 CCL19 RPS4Y1 RARRES2 PLAAT4 CPB1 ADIRF CTSK ST6GAL1
GNA11 CDC42EP3 COL14A1 ARHGAP29 LEF1 NPM3 CLGN COL1A2 NELL1 LRRC15 PTPRD GEM TRIB2 CP WT1 ZBTB16 DOCK4 HOXB2 FAM171A1 SCGB1D2 TSPYL5 PSD3 CFB CCL20 CNN3
CPA3 TMEM158 DPP4 PLA2G7 DHCR24 ACAT2 MFHAS1 SLC7A8 AZGP1 APOBEC3G VTCN1 AEBP1 KCTD12 ABCC4 FXYD6 PID1 C3 CCR2 OGN ACO1 IDO1 IGFBP1 WASHC4 ADH1B RNASE6
GUCY1B1 MDK RPS6KA2 RUFY3 HNMT TARDBP IGSF6 ITGA4 KIAA0930 FRZB ZBTB20 PDGFRL CPM TFPI2 ZNF423 ADAM9 EFNB2 MS4A4A KANK1 CCND2 TNC SGMS1 SC5D ENPP4 REC8
SUN1 LRIG1 APMAP FAM3C RBPMS ALB COLEC12 ITGA8 NDN ALDH1A2 LYN AGR2 MMP1 STK26 NAV3 THBS1 ECM2 PRUNE2 BCHE NOTCH2 C6 TOX3 ZFP36L1 ZCCHC24 MFAP4
TOB1 KCND3 PTP4A2 POU2AF1 LPAR6 RCAN2 DIPK1A UFL1 GAS6 FKBP1B HOXD1 REG3A TADA2A NXN KANK2 TBC1D12 COPS7A GMPR RGL1 FGL2 PLPP1 CCL4 SQLE MAD2L1 RAB40B
ICAM2 ANPEP LACTB2 SPAG16 NINJ2 FAM149A PAGE4 MAOA EML3 HP GPX1 RESF1 CD38 BHLHE41 CHST1 FADS1 ZFPM2 ANXA4 PRKCB IL7R RTN3 IPO5 IL7 CEL DNAJB14
SERINC5 C2CD2 PAK1IP1 MXRA5 CLEC10A ZMIZ1 HMGN4 CLEC7A SEC23A COMP TXNDC9 HPSE SDC3 PAEP SSPN SEPTIN10 QPCT PPP3CB KCNS3 CD300A RECK SPA17 PCP4 C5 SCUBE2
CCNA1 NANOG PEG10 MOK ZNF22 NUDT11 VAMP1 SNAI2 LUM DAAM2 SPINK1 DPT GABBR1 COXFA4 BAD NEFH TMEM14B BACE1 VCAN OSR2 AMBP SKIC3 CAV1

Gene set: CD93
CD93 molecule. The protein encoded by this gene is a cell-surface glycoprotein and type I membrane protein that was originally identified as a myeloid cell-specific marker. The encoded protein was once thought to be a receptor for C1q, but now is thought to instead be involved in intercellular adhesion and in the clearance of apoptotic cells. The intracellular cytoplasmic tail of this protein has been found to interact with moesin, a protein known to play a role in linking transmembrane proteins to the cytoskeleton and in the remodelling of the cytoskeleton. [provided by RefSeq, Jul 2008] (NCBI Entrez Gene Database, 22918)
Link: https://ncbi.nlm.nih.gov/gene/22918
